Organism: Homo sapiens
Source: Harmonizome dataset LINCS L1000 CMAP Chemical Perturbation Consensus Signatures
Set type: small molecule perturbation
Association: gene-small molecule associations by differential expression of gene following small molecule perturbation
Measurement: gene expression by L1000 assay

Increased expression (343):
ABCC5, BAD, SOCS2, ADGRE5, ATP8B4, SLC37A4, SPINT3, DNAH6, RASA1, OXCT1, GP6, SLC15A2, COL4A6, ENOSF1, EPS8L1, RPS4Y1, SLC25A23, CLXN, GYPA, GPATCH8, YTHDF1, RHD, PARD6B, DPP6, SPTA1,
TTYH1, SRBD1, IL18, CRISP1, SLC18A2, DHRS2, TGFBR2, AQP1, IFT74, COBL, SLC27A2, FABP6, UNC93A, KLHL9, MIS18BP1, EDDM3B, ZNF480, PKIG, METRN, CSN3, AHSP, SLC38A1, CETN2, KRT8, ADRA1B,
LXN, IL3, CNOT2, UTS2, ZNF460, PCDHGB5, ZSCAN31, DNAI4, ADAM7, GCLM, H2BC13, RBPMS, KCNK1, ULK4, TSPO2, AIPL1, GLIPR1, RAB40A, HAVCR1, KLF1, DHDDS, PACRG, IQGAP2, RNF216, SRI,
C11orf21, NDUFAF7, DNAH7, SP140L, PCTP, OSGIN2, IL9R, HSD17B11, KIR3DL1, DLEC1, FBXO22, FOXJ1, NMBR, MYO7B, DNAI1, TSPAN2, TYW2, TTI1, GPR22, RPS5, PNMA2, OSBPL10, KRT19, LRP2BP, ATP8B3,
AP5M1, OR2F2, H4C1, TPT1, DNMT3B, GLO1, MROH9, GPR3, ABHD18, CEP290, LDAH, ATXN2L, GTSE1, CSN2, TNF, THPO, EDDM3A, EFHC1, SNRPB2, ABCB1, MYOF, RSPH14, GNL3L, USP49, RHCE,
CFAP46, KCNMB2, TMEM143, HMGN5, CCDC82, MED13L, CEP83, KRT18, KCNB1, TTPAL, DYNC2LI1, TLE1, CPPED1, GPRC5C, RDH16, TSNAXIP1, ZNF835, ATP10D, CCND2, OSMR, MTRF1L, CCDC198, IGFBP4, AGBL2, CTSE,
CIT, CACNA1C, HMBS, RHAG, MAK, ADCY10, TTC1, BAIAP2L2, ATF7IP2, UGT2A3, IL13, SIRT4, H2AX, ANK1, NME8, DNAJB6, TNIK, PLCE1, MPHOSPH10, TNFSF9, FZD5, TMPRSS2, CADPS, NRTN, BRD3OS,
MCUR1, CLSPN, PLCH1, DENR, LLPH, MAGT1, TARP, TACR1, H1-3, NUFIP1, RPL39, DNAI7, ADGB, AHI1, HBD, NR1I2, LRRC40, CDK2AP1, AGK, MS4A2, ATAD5, MCM3, RHOF, CCDC33, IFNG,
GATA1, RUSC1, VHL, NPVF, LEFTY1, REPS2, PTGER1, MTAP, BTBD3, LARS1, IL2, GRIK3, ACSBG1, NR2F6, SNORA21, ABCG2, ATXN8OS, CCNT1, GJA5, RPL19, RNF115, MMP7, HHLA2, VAV1, H3-3B,
SLC25A21, PPP1R12B, MRNIP, KCNG2, DGKE, ZMYND10, TAL1, ASIC3, MACF1, KBTBD4, KRR1, ATG16L1, DYRK2, TRIM15, PRPF31, CFAP45, ATP5MG, NHERF1, BBOF1, EPB42, LIFR, DUSP2, ST7L, RFX3, CCDC181,
SLC39A8, SPAG6, SCGB1A1, LRRC36, IER2, NF2, DLD, RAVER2, TLL1, DTNA, CEP43, EZR, PRR14, DISC1, ZBBX, STARD7, SCAF4, MPHOSPH9, FRK, VWA5A, TASP1, DBF4B, IFT56, MLXIP, CRYBA2,
RPGR, SPEF1, MC2R, TBC1D22B, FBXO4, FCF1, NEK1, CHST5, TUBG1, CPOX, HCLS1, HIC1, VPS50, ELF5, RAB4A, PYHIN1, PRKAA2, AP4E1, PPIH, RFC2, KITLG, SLC22A5, KCND1, TRMT44, TMSB10,
GYPE, CHD2, CHRDL1, IGFBP7, SLC22A3, IL10, LRRC23, DZANK1, CD69, PAQR5, ANKMY1, CYCS, ACSM3, PDK3, KMT5A, TGM2, DNAI2, SKP1, BPESC1, CEP295, KIF3B, LINC01587, CAMKMT, EFHC2, FOLR1,
PAWR, NME7, C11orf16, TERF1, RYR3, KDM5D, TRPC4, CREB3L2, SNX29P2, FXYD2, PMS2P4, SLC17A3, COL4A4, TBX21, STYK1, JUN, ELP4, ABCA4

Decreased expression (246):
DERA XIC ITGAE NCK1 BPHL PRPF4 PRMT8 PSMB7 RAB11FIP2 ECPAS PPFIA2 DPEP1 MRPS16 GALNT2 P4HA1 FIS1 GALE SEPTIN10 SUGCT CCL7 NCKAP1L PSMC5 HDHD3 GLCE R3HDM1
TMEM268 SLC35G2 EDF1 BSPRY STK38L MLXIPL GIMAP4 POU4F1 CAPN3 SERPINI1 MYF6 ZNF710 DDR2 CCL15 CHRNA3 PFKL PLEKHJ1 NNT EDAR EOLA2-DT N4BP1 ROBO1 USP7 GLRB PCOLCE
NEUROD4 FLT3LG TCTA TMEM51 TPM2 SEMA4A RAB31 IFIT5 ACVR1 EHD3 BIRC7 S100A3 CHN1 NSG1 SHROOM2 TMPRSS6 MNAT1 SLC7A10 CHAD FHL3 MAPKAPK2 DAB1 KLHL12 PHYHIP PLEKHO2
ASAP2 LEF1 STEAP1 ARMC8 CEP85 FXR1 IL7R SAMD14 IFI44 ZNF280B PGF AMBN GREM1 CEP112 C22orf31 SLC39A6 SULF1 RBM23 OBP2A SMUG1 APAF1 G3BP1 CYP26B1 CHMP6 PEX5
LILRB4 RHCG TDRD7 SUN2 PDK1 SLC25A13 GLUL OXA1L TOX3 MRFAP1L1 TMEM187 SLC29A3 MPP1 GMIP PLEKHO1 ABHD6 LDHA EMP2 SLC6A20 SMCO4 DLX6 FXR2 HOXC13 NEK9 MGMT
CXCL11 HMGCL MYOC MEAK7 SLCO3A1 BCL7A PDZRN3 ACTA2 UPF1 FGF3 KIF2A TENM3 EMC1 EDEM1 CCL2 SSPN MYL5 AOC4P PPP1R13B PSMB6 OPTN XPO1 KCNC3 EPB41L3 NAA80
RENBP ZNF586 KRT31 FAAH RUNX1T1 GABRD UBIAD1 RXRG AQP9 NOX4 SLC38A7 CACNA1S CDV3 EIF6 TCF4 FZD10 GBX2 CXCL10 PDE4DIP CCDC7 DAAM2 TSPAN9 MYCL PLAAT2 KHNYN
TNFRSF25 RANBP2 FBLN2 RAMP3 INSM1 ACKR2 PPFIA4 MOCS1 SOX5 LY96 UBE2G1 LMBR1L DENND1A MPDZ TNFRSF14 ATP1A2 SCN8A MSL2 SLC35E2B PRR34 DCT RAPGEF5 GTPBP2 GLI3 CST8
TIMM13 H6PD SEMA6D LYST MED13 IL6R NIT2 CALML3 NRN1 SNHG32 LPAR2 MTPAP DUSP13B TBC1D4 MT4 OSGIN1 SIRPG SLC6A1 PRRX1 SASH3 HUNK PTGIR CTC1 HSDL2 SH3BGR
TREM1 IFIT1 TULP4 ACVR2A DHX32 KDM6A CCSER2 MDFI ASB13 IL1RN IDI2-AS1 BIRC2 PCCB TRO RHOH PANX1 SHOC2 SLC45A2 GJB1 OAS2 AKTIP

Set: LIVF001-008
